Organism: Homo sapiens
Source: Enrichr library LINCS L1000 Chem Pert
Set type: genes differentially expressed after treatment with a drug or compound
Resource: https://clue.io/

Up-regulated or higher (12):
ADH5, AGK, ARHGAP35, CCNC, ATXN7L1, DHRS9, AMACR, ALOX5AP, ADD3, CD44, BHLHE40, CNPPD1

Down-regulated or lower (4):
ASRGL1, DDX28, FTSJ1, NUP188

Gene set: CPC006 HT29 6H-forskolin-10.0
